trihexyphenidyl-4133
Homo sapiens, Harmonizome dataset CMAP Signatures of Differentially Expressed Genes for Small Molecules

Set type: small molecule perturbation
Association: gene-small molecule associations by differential expression of gene following small molecule perturbation
Measurement: gene expression by microarray

Increased expression (98):
IFIT1, MYOC, ADAM22, GSTM5, AFF1, GABRB2, RGS10, MIA2, LY6G6C, IGHG1, HSPG2, HLA-DQB1, DOCK10, KLF2, CLCN6, TNFAIP3, MAFF, ALOX5, EGR1, HIF3A, DDIT4, CD55, CDC14A, SFTPB, COBLL1,
ADM, PMAIP1, KIF25-AS1, FGD1, MLLT10, ACYP1, WNT10B, SCN5A, CLDN11, BMP8A, GNAT2, ZNF609, PLSCR3, OR7A17, FLOT1, RORC, SEMA3G, TEX14, RMND5A, SLC34A2, IRS2, CCN2, SLC35G2, GRIK5, MEF2D,
NTS, MUC3B, FOS, METTL16, ITPR3, CACNB1, TNFRSF11B, TGFB2, SYNJ1, CAV3, GPR85, FAM182B, TRIM3, ING2, CRISP2, INHBE, TOR4A, IGSF6, CLTA, NF1, SH3BP2, POU2F2, SLC7A11, NIBAN1, PART1,
SYT2, NEU3, DAPK3, SLC12A4, ATG13, DDIT3, QTGAL, MXD4, TRPC4, BATF3, SSPN, ZNF155, CCNG2, MOGAT2, ATF3, CARD9, SASH3, HOXA11, KCNMA1, NSD3, ARK2N, FOSB, ATN1

Decreased expression (98):
NDRG4 XYLT2 PDPR RAPGEFL1 PTPRM TM4SF4 NPY4R NACA2 S100A2 KCNK10 RPUSD2 DNAL4 SIGLEC15 CATSPERZ EVPL B3GNT4 PPIP5K1 IL11RA OAS3 KCNQ3 GATB TLR5 GIT1 PMEL TEP1
TTLL1 OPRPN RNF125 PKD1L1-AS1 EXOC6B PLA2G3 HTR1F GUSBP3 UNC119 TAOK1 KLHL25 KRT83 ABCC2 FBXL6 PGP MVD ADGRG2 ZBTB44 MAPK10 FBXO31 FBXL8 PPP2R3B A2M CRMP1 CORT
POLH NAG18 HDAC11 CLCN5 SPTBN2 SLC16A6 SNAPC2 CNGB3 DOC2A EN2 COX6A2 PIM2 GAMT KLF1 H4C1 PLEKHF1 PORCN LEFTY1 CD53 BET1L BAHCC1 KCNS1 HP1BP3 NKAIN1 CEP131
LINC03124 FAAH TNS2 ZNF37BP STAB2 DENND5B KDM8 ZNF41 LTC4S RNF122 DNMT3A ASIC3 SEMA6D MACF1 PLEKHB1 C5AR1 TSNAXIP1 UNC93B1 CYP26A1 ERCC2 TRAIP RAB3D MOCS3
